Organism: Homo sapiens
Source: Enrichr library L1000 Kinase and GPCR Perturbations
Set type: genes differentially expressed after knockdown, knockout, mutation or overexpression of the named gene
Resource: https://clue.io/

Up-regulated or higher (300):
CSPG4, NPTXR, MAST2, RPS6KB1, SUPT16H, PHLPP2, AP4E1, LOC100130331, NPR2, RAP1GAP, PRR15L, KPNA1, CACNA1C, TTC22, CORO2B, DOC2B, TAS2R14, PPARA, RBM26, IL27RA, ASTN1, RIPPLY3, SMIM2, DYNC2LI1, SRGAP3,
OR2W1, KCNJ10, B3GALT2, ACAP2, ANKRD26, CLOCK, HTR7, LOC157562, ZNF460, IRGQ, BMP15, PSKH1, SNTB2, PRPF38B, LRRTM4, APC2, TAAR5, NASP, IGH, ARL2BP, CHD9, PRP4K, CXCL2, TCL6, NLRP3,
PACC1, IFNA6, SIAH1, SPG7, MDM2, ATP2B3, FGD2, CASP2, RPL18, RABEP2, KRTAP4-7, HLA-DOA, GP5, GAS8-AS1, KIF24, CTCF, FFAR3, ZNF821, IL22, TNFRSF4, AGTR2, GMNN, LINC00597, RSBN1, IKZF1,
TUBA8, PPFIA3, PXN, TGS1, GADD45A, NSUN7, TMOD2, LAMB4, KAT6A, CDH10, SRSF11, NUP153, PPARD, MAS1, UBE3A, CRHR2, HNRNPA3P1, SNX1, GORASP2, KRT35, IQSEC3, PCYT1A, DCAF7, SLC6A2, OR2B6,
H3C11, FASLG, ACVR1B, OR1E1, FBXW10B, PLEKHH3, TTLL5, IRS4, OR2S2, IKBKB, SLC12A4, TMEM74B, THRA, RAVER2, AMPD2, USP21, CCDC30, RPS14, SIGLEC8, MAT2A, EIF4G2, DNAI2, KRT19P2, DLGAP1, KDM5A,
FBXW4P1, PRO2012, LOC440792, HIF3A, NEUROD6, GATA2, OR11A1, PPP4R4, TTTY2, RGS12, TOP3B, EXTL1, ATF2, CASS4, HLA-DRB4, GUCY2F, IGSF9B, AVL9, H4C2, VPS53, H2BC3, VENTXP1, DAXX, ZNF235, SNX29P2,
ZNF3, GPR50, SP4, CHRNE, SYT5, SLC12A9, ZC3H11A, CACNA1B, CNNM2, DRC8, PRDM10, PCDHGA3, PAK4, EHMT2, PGAP3, GAGE1, KCNJ5, CCR6, OR7C1, FUBP1, AAK1, GRIA1, GRIA4, IL10, TMEM151B,
GRM1, PLA2G2E, EPS15L1, UBC, GRIN2B, ADAM22, DOCK5, ZNF250, FCHSD2, PTPRJ, IRF2BP1, TNFRSF25, DDX28, PVT1, TAOK2, KLHL20, NPHP1, CAPN5, ZHX3, CADM3, SCLY, CHRNB4, FOXL1, SLITRK2, APC,
DKFZP434C153, ACKR5, TPT1, NTN3, GRM7, ADGRB3, OR2J2, MAPK8IP1, CDK13, HNRNPH1, KIF25-AS1, BRF1, ARL15, NPAS3, JAK3, TUT4, CBLB, PAPOLG, ZBTB14, CAMK2A, TBC1D29P, NRDE2, CADPS, TAS2R13, RBMY2FP,
N4BP2L2-IT2, TUBB7P, THRB, NCAM1, AHCYL2, ADAMTS6, CELF1, MAP3K13, TMEM94, GRM5, ZNF286A, MAST1, DHX9, NOS2, MYO7B, WRNIP1, DDR1-DT, PAX4, AP3B2, LAMA1, STMN3, RXRB, KIR3DX1, KIR3DL1, BCO1,
GNPTAB, NR5A1, CD207, ROS1, NAB2, AP1G1, LRFN3, SHC3, CACNB1, KIAA1549L, KANSL3, KIAA1654, KIF5A, PCDHA2, USP49, CCNB1, CACNA1S, NEK2, VPS13C, CALM1, ZNF444, PCDHGC3, TPI1, WT1-AS, IST1,
MCF2, SLCO5A1, ZBTB1, NPY2R, RACK1, LOC100127972, MATN1, DDX41, PGP, GRIK3, APPBP2, SCN10A, H4C13, KLHL22, KRTAP9-9, PHTF1, AFF2, ITFG1, COL19A1, CCDC40, TMSB10, MTSS1, RRH, GABPB1, WASF3

Down-regulated or lower (300):
AAGAB, ABHD8, ACOX3, ACRV1, ACSBG2, ACTL7B, AGRP, AIMP1, AKAP10, AKAP4, ALLC, ANKRD7, APBA3, APBB1, APBB1IP, APH1B, ARIH2, ASMTL-AS1, ATF7IP, ATG12, ATP11A, ATP4A, ATP6V1D, AURKC, AZGP1P1,
BCCIP, BCKDHB, BFSP2, BMP8A, BRAP, BTD, BTG4, C10orf95, C1orf159, C1orf50, C22orf46P, CACTIN, CAMKK2, CAPN11, CASP9, CBL, CBY1, CCDC106, CCDC134, CCDC15, CCDC57, CCHCR1, CCN1, CCN2, CD28,
CD5, CD84, CEND1, CENPO, CETN1, CGGBP1, CHRNG, CINP, COPS3, CRADD, CRYBA4, CTNS, CYP19A1, DBT, DDX49, DDX51, DEFB126, DHDDS, DHODH, DIABLO, DNAJC1, DOP1B, DRICH1, DTNB, DTX2P1-UPK3BP1-PMS2P11,
DYRK1B, E2F1, EDDM3A, ELP4, ENSA, EPPIN, EPRS1, EXOSC5, F11R, FAM149B1, FAM66D, FANCA, FANCC, FBXO24, FER1L4, FKBPL, FOXE3, FSTL1, FURIN, GEMIN8, GID4, GJC2, GLB1L, GPN3, GPR107,
GPX5, GRIN2C, GTF2A2, GTPBP1, H2AC15, H2AP, HAND2, HCN2, HDAC6, HEMK2, HOOK2, HTR1D, IBTK, IDI2-AS1, IL21, ILRUN, INPP5K, IRAK4, IRGC, KATNA1, KCNH4, KDM4D, KEAP1, KLHL7, KRT83,
LAP3, LARP7, LHX5, LILRB3, LIMD2, LINC01587, LMAN2, LOC100130741, LOC100134713, LOC100506469, LOC729164, LPAL2, LRAT, LY6G6E, LYRM2, MAFK, MAPK8IP3, MCAM, MED9, MELTF, MLLT10, MLST8, MMACHC, MOSPD2, MRM1,
MRPS14, MRPS18C, MRTFA, MSH4, MTERF4, MTIF2, MVK, MYCN, MYDGF, MYL4, NAA80, NACA2, NDUFAF7, NEK1, NEURL1, NLE1, NME6, NPFFR1, NPPA, NPPB, NSUN6, NT5M, NUP155, OAZ3, ODF1,
ODR4, OGFOD2, OR1F1, OR7A17, ORC3, PDCD1, PDE3A, PDGFB, PDS5A, PDSS2, PEMT, PGK2, PHF8, PI15, PLA2G6, PLAAT2, POFUT1, POLL, POLR1E, POT1, PPCDC, PQBP1, PRAMEF12, PRM1, PRM2,
PRPS1L1, PRPSAP2, PSG1, PSMC3IP, PSMD9, PUS7L, PYGO1, RAB28, RAB30, RAC3, RAD1, RAPSN, RECQL4, RECQL5, RGR, RGS10, RMND5B, RNF121, RPL23AP7, RPL31, RPP14, RPS3A, RRP8, RSU1, SARDH,
SCIN, SCN5A, SDF2, SEC14L4, SEC22A, SEMA3B, SFT2D2, SHANK2, SHBG, SLC11A1, SLC14A2, SLC24A1, SLC25A23, SLC2A11, SLC50A1, SMAD9, SMC3, SMIM8, SNAPC5, SNHG20, SOCS3, SPAG11B, SPATA6, SPG21, SPPL2B,
SPTLC2, SRC, SSH3, STIM1, STX18, STX8, SUPT3H, SURF2, TAF7L, TAGLN, TBC1D8, TBL2, TBL3, TCP11L1, TEFM, THG1L, THTPA, TIMM44, TIMM8A, TMC6, TMCO1, TMCO6, TNIP2, TNK2, TNP1,
TRAFD1, TRAIP, TRIM17, TRPV1, TSR1, TTC21B, UBE2D3, UCN, UCP3, UQCRH, USO1, UTP6, VIPR2, VPS50, VRK2, WDR25, WFDC8, ZBTB7C, ZC2HC1C, ZCCHC4, ZCWPW1, ZNF177, ZNF556, ZNF692, ZNF839

Gene set: PRKCA knockdown 96h HA1E
